# OAS2

Organism: Homo sapiens
Source: Harmonizome dataset LINCS L1000 CMAP CRISPR Knockout Consensus Signatures
Set type: gene perturbation
Association: gene-gene associations by differential expression of gene A following perturbation of gene B
Measurement: gene expression by L1000 assay

2'-5'-oligoadenylate synthetase 2, 69/71kDa. This gene encodes a member of the 2-5A synthetase family, essential proteins involved in the innate immune response to viral infection. The encoded protein is induced by interferons and uses adenosine triphosphate in 2'-specific nucleotidyl transfer reactions to synthesize 2',5'-oligoadenylates (2-5As). These molecules activate latent RNase L, which results in viral RNA degradation and the inhibition of viral replication. The three known members of this gene family are located in a cluster on chromosome 12. Alternatively spliced transcript variants encoding different isoforms have been described. [provided by RefSeq, Jul 2008] (NCBI Entrez Gene Database, 4939)

Increased expression (249):
IFI27, SCGB2A2, G0S2, KRT14, FABP4, PLAAT3, MGLL, DYNLL1, TNFRSF10B, GNG11, HSPB8, XIC, NEAT1, GOLGA8A, TFPI2, IFI44L, ISG15, LAMB1, STC2, MX1, JMJD6, ADIRF, HMOX1, PROM1, SCGB1D2,
HSPA1A, PLS3, SAMD4A, MFAP5, RFTN1, FSTL1, APOD, ACSL1, AKAP8, ARHGAP29, CRYAB, SFRP1, CAV1, KRT17, FHL1, LAMC1, LY6E, ECM1, NFATC3, NOTCH2NLA, GULP1, SRPX, GOLGA8H, AMOTL2, ADAMTS1,
ADIPOQ, TXLNA, TNFAIP6, CSRP2, RRAGD, KRT7, MET, CCL19, IRF7, GNAS, OXTR, CXCL13, PKD1P1, CRISP3, XPO7, H2BC12, HOXC6, TNIP1, SSBP2, ZNF83, PDE4DIP, PFKFB3, PNN, TAF1D, PXDN,
FKBP11, KLC1, SLC39A14, MSX1, DPT, ASPN, SCGB2A1, PCOLCE2, SERPINB2, RPL10, EGFL6, TWIST1, RND3, PCOLCE, CXCL12, PTPRM, MITF, XAF1, GPX3, MTCL1, PTK2, THBS4, NPIPA1, PNISR, PILRB,
WASL, FHL2, IFIT1, FBLN2, MYC, ATP6V1D, MAGEA3, FIS1, MIR22HG, TJP2, JAK1, TUBB2B, RUFY2, RGS5, LIMCH1, PSMD4, PLA1A, MX2, SPRED2, MVP, UCHL1, CCNA2, PLXNA1, OGN, DDX3X,
DEPP1, LAMA2, BST2, FAM50A, HAND2-AS1, MXRA7, LAMB2, LHFPL6, RGS16, ADAMTS5, CTSK, ANK2, COL14A1, AMDHD2, IFI44, ARHGEF2, LONP2, MID1, NPY1R, TRIO, RBPMS, ARHGEF10, PSCA, FGFR1, ADGRF5,
IGF2R, SASH1, C14orf132, CYP26B1, SCAF4, PENK, ACADVL, MAFB, NNMT, ITSN2, RRAD, MPRIP, COL6A2, ENTPD4, SQSTM1, EMP1, CXCL5, COL6A1, PAPSS2, PLIN1, AMIGO2, RET, DNAJC2, PKD2, ACKR1,
LOXL2, RSRP1, ADH1B, PEG10, ITIH5, PABPC4, DDR2, EFHD1, AKAP12, SYNE1, NELL1, TMPRSS4, DUSP6, CAPN2, POLR2D, FMOD, CDH5, PDLIM2, MT1E, CAV2, IRS1, SERPING1, CX3CL1, RAPGEF2, MTUS1,
HOMER1, IER5, CRCT1, SOX4, ADAM12, GAREM1, CLEC11A, SPON2, GAS1, STAT6, SLAMF1, ZFHX4, IGSF3, CHAC1, BAZ1A, MAST4, PPL, ERG, CTSA, RABGGTB, IFRD1, HTR2B, ELF4, UBR4, EHD3,
PRRC2C, PDGFRL, WDR19, RBMS1, FXR1, OXA1L, ARHGEF7, JMJD1C, ADRB2, FABP5, GOLM1, PPP1R1A, UPF3B, IGF2BP3, MAGEA1, PMAIP1, RHOD, NXN, CXCL14, SULT1C2, MFAP4, GSTP1, MORC2, ADGRL2

Decreased expression (249):
BMP4, OLFM4, HS2ST1, PCP4, TMEM158, CEMIP, CAMK2N1, NTS, EIF5A, MMP12, FABP1, PAK1, RPS4Y1, CLCA1, CDCA4, NMU, PRPF4, WFDC1, NR2F1, FCER1A, TXNDC9, WDR7, HSD11B2, NOX1, NRGN,
IFITM1, DACH1, NELL2, TMEM38B, GPX2, FCGBP, CEACAM5, PTBP3, PRKACB, ID1, CXADR, CASP1, DUOX2, LGALS13, CD48, GPA33, JCHAIN, LXN, PLEKHF2, CA2, SPINK4, SLC27A2, ATP10B, RNASE6, MAP3K5,
CPA3, NCAM1, CASP10, KDM5D, RNF43, TMEM14B, ADORA2B, SPTSSA, LPAR6, GCA, OIP5, GGH, SKIC8, PTPRZ1, GPM6A, ACAT2, LSM2, ZG16, RPRD1A, KRT20, TADA2A, EPHB2, FABP7, MAP2K6, GUCY2C,
DDX11, MSMO1, AKR7A3, MUC2, EVI2A, TMEM14A, HMGN4, SIDT1, PTPRO, H2AZ2, ANG, SLC26A3, GCLC, SOSTDC1, NR4A2, OTULINL, ZDHHC4, TLK2, WFDC2, VSNL1, IL7R, NDFIP1, RCBTB2, PIGR, PID1,
CD2, DHCR7, SERPINE2, RARRES1, POLE2, HLA-DQA1, ACOX2, MPO, FERMT1, MAD2L1, ASF1A, NEK2, SORL1, PF4, ASH2L, PUF60, CD177, SELENOP, DEFA6, ACP3, RNASEH2A, TDP2, MDFIC, CRLF1, YWHAH,
GATM, ALDH3A2, SSBP3, TCEAL1, UGT2B17, KLRB1, GLOD4, TFDP2, AQP3, NUDT21, NUCKS1, NPM3, NBL1, SSX2IP, LYZ, EIF1AY, PARM1, BIRC5, SULT1B1, FPGT, ZFP36L2, PCSK1, CXCR4, MAP7, GLO1,
PSMD10, CLCA4, VIPR1, CNOT8, HMGCS2, LCN2, MS4A12, THAP12, ITIH2, NR3C2, INSIG1, TSPAN6, COQ2, TRMT5, MSMB, RNF128, DHRS3, SLC44A4, FST, RGS10, CTSS, CDH1, NUSAP1, LTBP1, AOC1,
FYB1, CAPG, TCF21, SLC22A4, CHP1, NUDT4, CSTA, SLC47A1, AK5, ARID4A, ATG5, MUC4, CORO2A, DIRAS3, ARHGAP15, COMMD8, NANS, ERLIN2, SPOCK2, RNF5, NREP, ASGR2, LITAF, DAZAP2, KLHDC8A,
AGPAT1, IGSF6, SNAP25, TCEA1, MSH2, MAGT1, PMP2, SRD5A1, FZD5, CHN2, COG7, ASB13, HDHD3, HCRT, ORC4, ZFAND1, DCK, SIRT3, RUBCNL, PDE4B, TPD52, ARRB2, CTNNB1, NHERF1, LMNB1,
DCXR, MYCL, NXPE4, APOC1, YWHAZ, IDH2, MYBL2, TM6SF1, VANGL1, NQO1, VIL1, SERINC5, TRMT2B, PEX2, CPE, PSPH, TMEM176A, TXNL1, POLE3, CLDN3, EREG, FGL2, VBP1, SLC35A3

Link: https://ncbi.nlm.nih.gov/gene/4939
